Organism: Homo sapiens
Source: Harmonizome dataset LINCS L1000 CMAP Chemical Perturbation Consensus Signatures
Set type: small molecule perturbation
Association: gene-small molecule associations by differential expression of gene following small molecule perturbation
Measurement: gene expression by L1000 assay

Increased expression (62):
- OSBPL1A (oxysterol binding protein like 1A)
- AKAP9 (A-kinase anchoring protein 9)
- GPR37 (G protein-coupled receptor 37)
- SIGLEC1 (sialic acid binding Ig like lectin 1)
- C1QB (complement C1q B chain)
- FABP4 (fatty acid binding protein 4)
- SYCP2 (synaptonemal complex protein 2)
- C1QA (complement C1q A chain)
- GSTZ1 (glutathione S-transferase zeta 1)
- ASXL2 (ASXL transcriptional regulator 2)
- PAK1 (p21 (RAC1) activated kinase 1)
- RHOA (ras homolog family member A)
- LILRB5 (leukocyte immunoglobulin like receptor B5)
- PPARG (peroxisome proliferator activated receptor gamma)
- ITGAM (integrin subunit alpha M)
- WDR7 (WD repeat domain 7)
- SCAPER (S-phase cyclin A associated protein in the ER)
- INPP5J (inositol polyphosphate-5-phosphatase J)
- ZXDB (zinc finger X-linked duplicated B)
- RASAL2 (RAS protein activator like 2)
- GLRX (glutaredoxin)
- CD163 (CD163 molecule)
- LILRB2 (leukocyte immunoglobulin like receptor B2)
- RAB27B (RAB27B, member RAS oncogene family)
- PINK1 (PTEN induced kinase 1)
- TBP (TATA-box binding protein)
- HCK (HCK proto-oncogene, Src family tyrosine kinase)
- BCL2L2 (BCL2 like 2)
- CCL8 (C-C motif chemokine ligand 8)
- CDH12 (cadherin 12)
- ITSN1 (intersectin 1)
- DMXL2 (Dmx like 2)
- STAT1 (signal transducer and activator of transcription 1)
- TENM3 (teneurin transmembrane protein 3)
- PALS1 (protein associated with LIN7 1, MAGUK p55 family member)
- SRCAP (Snf2 related CREBBP activator protein)
- FCER1G (Fc epsilon receptor Ig)
- NUPR1 (nuclear protein 1, transcriptional regulator)
- MS4A4A (membrane spanning 4-domains A4A)
- DUSP3 (dual specificity phosphatase 3)
- RNF130 (ring finger protein 130)
- ACOX1 (acyl-CoA oxidase 1)
- HSPA8 (heat shock protein family A (Hsp70) member 8)
- WWC2 (WW and C2 domain containing 2)
- BLNK (B cell linker)
- ID3 (inhibitor of DNA binding 3)
- SMCO4 (single-pass membrane protein with coiled-coil domains 4)
- BMPR2 (bone morphogenetic protein receptor type 2)
- HES1 (hes family bHLH transcription factor 1)
- FKBP1A (FKBP prolyl isomerase 1A)
- HK2 (hexokinase 2)
- RAB8A (RAB8A, member RAS oncogene family)
- ARHGAP44 (Rho GTPase activating protein 44)
- THBS4 (thrombospondin 4)
- AGAP1 (ArfGAP with GTPase domain, ankyrin repeat and PH domain 1)
- CITED2 (Cbp/p300 interacting transactivator with ED-rich tail 2)
- S100A14 (S100 calcium binding protein A14)
- DSP (desmoplakin)
- MEOX2 (mesenchyme homeobox 2)
- COXFA4L2 (cytochrome c oxidase hypoxia associated subunit FA4L2)
- GAB1 (GRB2 associated binding protein 1)
- ARNT (aryl hydrocarbon receptor nuclear translocator)

Decreased expression (80):
SRC, POGLUT1, CBR3, OR1A1, NDNF, POLQ, THOC2, GPR52, SLC5A7, KCNJ1, NPHS2, GLDC, KRT38, CXCR3, HTR1B, SLC22A8, TCOF1, CSN2, AQP2, CHEK2, BRCA1, GJD2, E2F1, TRAT1, SLC13A3,
PAMR1, TELO2, CST8, DNAJA4, UMOD, FSTL4, TRAF1, ZBTB44, GPR183, APBB1, KRTAP5-9, GSTM5, ADAM5, OR1G1, CUBN, ZNF408, GLRA2, DNAH2, KLF15, TEX13B, IFNA17, ZDHHC14, GRM6, PWP1, MIR124-1HG,
PTH1R, PRY, PIK3CA, DNAH9, LHX3, LINC00574, SCN5A, RAB3IL1, RRH, MMP26, LUZP4, HTR6, CCND1, PZP, LY9, S100A3, SLC22A2, TSPYL4, KCNJ10, ZNF507, MYO1C, UBR7, HAND2-AS1, ANK1, KDM4A,
NFIC, PTK7, MPP3, SGF29, AHCY

Gene list: BRD-K12230293
